Perturbed factor: WRN (DataSet_04_040)
Species: Homo sapiens
Database: KnockTF
Method: differential expression after knockdown or knockout of a transcription factor or cofactor; direction is not given

Most changed genes, in the source's order (500):
MUC5B, PLA2G2A, SAMD12, SPP1, MEP1A, PRF1, SATB1, IQSEC2, LAMA2, MMEL1, ECM2, S100A3, DGKH, GDNF, CUBN, COL5A1, B3GNT7, SLC4A3, SYT13, SLC6A14, ALPK3, HMGCS2, ALDOB, ACP5, PLG,
BHMT, SYNPO, LRRC17, GPR179, EREG, BACE2, ZNF114, CPLX1, ADD2, NSD1, CPLX2, CSDC2, NGFR, TIE1, DNAI3, PRSS23, NFE2, FPGT-TNNI3K, PKHD1, LOC643201, PAOX, UGT1A1, CCND2, TMOD2, PNLIPRP2,
ADAMTS16, PHYHIP, UGT2B4, VNN2, RIBC1, MPZ, ARHGAP23, PDE5A, TLR4, STRC, ITGAM, ACAP1, AGTR1, BCL11A, ARSI, PGLYRP2, CYP24A1, KIRREL2, EEF1A2, PLP1, SLC30A3, KRT20, CACNA1D, TNFRSF21, CLEC18A,
MFSD2B, PRR18, DCST2, TUBA1A, ANGPTL3, COL24A1, CYP17A1, LEKR1, ANKRD53, PCSK5, HAL, CDYL2, PRDM6, F13B, CIMAP1D, SETD7, IHH, RASSF2, CYP7A1, ABCA9, FAM167B, COL21A1, ADAMTS1, MAML3, USP44,
NFATC4, AREG, ZNF418, TTC9, TAGLN2, CTSO, OR6B1, ARL4C, TMEM150B, H2AC15, SLC4A5, UGT1A6, SLC26A3, GPX2, DNAH10, SLC5A11, ODAD1, LAG3, SLCO2A1, NAV3, AKAP3, ADCY3, ANGPTL1, KLKB1, SCN11A,
LINC03040, KCNJ10, PGC, HSD17B6, DNAAF11, H19, KLK6, SOCS3, CGN, DCDC1, ITGA10, CRABP2, LTBP1, ARL11, RBP1, CRIP1, KRT80, TRPM5, VCAN, ST8SIA5, GLYATL1, PDGFD, ACSM2A, FAM181A, QPCT,
PLIN1, CDKL1, CLDN14, GRIN1, CD14, EDN1, SLC28A1, WNT11, TBX4, S100A4, RHOH, DYSF, CD109, LFNG, ASPDH, RAB3IL1, MMP3, COLEC12, PSD, CDH3, FBLN5, SPATA31H1, RGS11, SPINT1, TSNAXIP1,
GABRR3, CDH1, HOXC9, SULT1E1, GDF11, SLC43A3, PRIMA1, CD3D, ADH4, PANX2, CHAD, SIGLEC11, ADH1B, RIMBP3, ASB4, ETV1, HOXD1, TMEM81, CYP4F2, LOC100379224, TUSC3, PTK2B, ARTN, ODF2L, FAM47E,
SERPINA3, TBC1D3B, DLL4, CNIH2, CLDN6, SNAI3, TTYH1, STC1, ACSM2B, FAM13A, HEPHL1, CRIP2, TTTY10, SLC17A1, TMEM71, CHRNA2, ZNF862, PAPPA, DLX2, ZNF423, CORO2B, ZDHHC19, GYG2P1, VILL, SLC17A2,
HGFAC, LAMA1, ETS1, CLDND2, CRYAA, CLDN16, CCL14, NQO1, WNK3, DOC2A, SIRPA, ENPP7, OLFM2, TNFSF14, PLA2G3, NRP2, COL6A2, LOC200772, ENDOD1, IGFL4, GOLM1, PAQR5, VWDE, SLC17A4, VDR,
ZNF486, INCA1, SLC2A3, A1BG, TAS2R10, ITIH1, MGAT3, ALDH1A2, AQP3, PCP4L1, MIR23AHG, EMP3, RND3, S100A6, ZNF425, SRCIN1, GABBR1, RAB31, MYO1G, DPF3, SPEG, NKD2, CDHR5, CCDC74A, CSGALNACT1,
FAT4, PTPRN2, PRKAR2B, CLDN3, FBXO15, GALNT7, FAR1, MMP11, ZCWPW2, L1CAM, LCTL, SPARC, ZNF257, SLC26A9, C1orf116, SULT1C2, CTSS, SERPING1, ARG1, HRG, GPR173, SH2B2, BAAT, FBXL16, HES2,
DPYD, GPR137B, SLC22A15, F12, CES1, NES, DNAH1, UGT2B11, TMEM59L, NCF2, RBPMS2, TSPAN8, FRMD5, TMIGD2, PRODH, KCNF1, SLC22A9, ACTA1, DNAI4, TMEM150C, GJC1, CACNB3, TUBB6, GATM, UPP2,
ROBO3, GPR153, IGSF3, TMEM229B, WNT7B, TBX15, EBI3, CDKL4, HSPA2, P2RY4, SEPTIN4, ZNF221, VASH1, SPTBN4, ANKDD1A, ZNF648, PHKG1, SLC1A7, PCP2, OR2B6, TNFRSF19, IGFBP6, TSC22D3, SORCS2, TFF3,
VAX2, ATP2B2, AGAP2, GALNT6, FAM13C, TIAM1, PKD1L1, HPGD, MAP1A, MITF, SLC35F1, CARD11, NFE2L3, TMEM221, SCNN1D, ZCCHC18, MYO15B, SLC22A25, TLE2, APOBEC3D, MEI1, ESAM, SMPX, STRA6, CPD,
ZNF850, PLB1, RAB3B, CHRNA10, AGXT, SETBP1, LOC400548, FGFR1, TNFSF10, CLDN4, CMTM1, CELP, LIAT1, CHN1, LSP1, CARD16, PAQR8, RRAGD, KCNN4, RAG1, PCDHB3, HAVCR2, TMPRSS6, CYP8B1, CIDEC,
PMAIP1, IDUA, POTEF, ODAM, ARHGEF9, WDR72, SLC16A6, ANGPTL6, SSPOP, ACTN2, SCN2A, CKMT1B, RGS9, APOL4, TSPAN11, CCDC73, KRT39, PNCK, CES4A, EML1, SBK1, LCN15, COL28A1, UROC1, PFKFB1,
GUCY1A2, ADH1A, RPSAP9, ITIH4, ITIH5, TMEM86B, TK1, GNMT, ADAT3, AKR1D1, ANGPTL4, IL18, TMEM187, CYP4F12, MST1R, ADSS1, PRODH2, MAGIX, SLF1, PLP2, AKT3, TMPRSS9, INPP5J, XPNPEP2, SELENOM,
DYDC2, ANKRD24, CSPG5, CAPN2, SLC16A9, TMPRSS3, TBC1D30, HEG1, SPMIP5, SLCO4A1, TTC39B, NOXA1, MST1, HELLS, SEMA6C, SLC4A4, EFHD1, GLIPR2, LINC02880, SLIT1, COLQ, CYP4F3, SERPINA9, TNFSF4, SERPINC1,
SLC38A5, CASKIN1, FRMD6, KLHL32, C19orf33, MPP3, GBP1, MPP2, CXCR4, SLC2A1, SLC6A13, TSGA10IP, CLDN9, OXCT1, SYPL2, PCDHB5, PPP3CA-DT, HEYL, PCSK9, MATN3, FXYD5, RRAD, YBX2, PLIN5, P2RY2
